# RRP1

Organism: Homo sapiens
Source: CM4AI KOLF21J CRISPRi Gene Perturbation Atlas, Harmonizome

Up-regulated genes (249):
TMEM17, TRIM55, CRYGN, ICOSLG, DRC1, PPP1R36, CA9, C19orf84, GPR87, AKR1D1, NACA2, CARMIL2, APCDD1, RPS11, SACK1H, DRP2, LY6K, SSR3, PDZD7, TRPV2, ADIRF, KCNK17, GIPR, DNAJC12, IFRD2,
GUCD1, MSMP, ECE2, FGF23, IRF7, POLG, TMEM132D, FAM184B, RNF207, FGR, SMCO3, HNRNPA1L2, SRA1, SLC29A2, SLC16A11, DPF3, HBZ, DNAJC24, RUFY1, PLEKHN1, MTTP, RELL2, UBE2F, GABRA2, HCRT,
ADD1, RASSF9, XRRA1, SMTNL1, EBF4, MAMLD1, HES2, GATA1, PSMB4, CDK10, SEMA3A, EMP1, MAG, TEKTIP1, LRRC59, KLRF1, VIT, CYP7B1, TENT2, POLR2B, DOC2B, FBXO4, RGN, SPEF2, ADAM28,
PAX3, TNFSF9, NCCRP1, PAG1, EFHC2, SPACA9, BMP5, DYDC1, PKD2L1, ADAM33, RUMY1, TMEM139, FER1L6, COL11A2, ZNF750, ACRBP, MAGOHB, BTNL9, POLH, SLC7A2, SLCO2B1, DIO1, EVPL, TAS2R43, PSPN,
RLN1, AMIGO2, S100A1, OR2A12, F2, TRADD, ZNF140, TAMALIN, NRK, CLIC5, OR10AG1, C6orf163, CD86, ABCF3, PON3, USP21, HSPB2, IL1R1, PIAS4, CPB2, TMC3, ZMYND12, SLC9A2, NFKB2, HLA-DQA1,
DBX2, CATSPER2, KCNJ1, OR2T8, TCP11, PIRT, TUBA3D, HEY1, MYL7, B4GALNT1, MAGED1, SERPIND1, ZNF841, ADH1A, CSPG5, NENF, REM2, PERM1, RHOJ, COQ8A, HIGD1B, PIP5K1A, MYH3, LGALS12, OPRL1,
SMIM11, TMEM269, MXRA5, TMEM184A, GRM2, MMP21, EPCIP, SERINC2, LATS2, CAMK2B, FHL5, TIGD6, PLA2G10, B4GALT5, DUT, P2RX1, EQTN, KCNN4, TEX53, GYS1, CELA2B, PLCZ1, TEX48, DPYSL4, SASH3,
SLC22A2, WNT7B, MRO, MAP1LC3B2, MYMK, SMKR1, PEAK3, PHLDA1, CRB2, SF3B2, ZNF624, CACNA1F, POU2F3, RPS4X, ADAT2, SH3GLB2, TMEM182, H3C11, SPIN2B, LPIN1, USP9X, RPLP2, GBX2, MAFF, FGF22,
SCN5A, OSBPL10, FREM1, PTOV1, SH3TC2, CALHM2, SYN2, SH2D1A, C6orf58, ARMCX1, GPR75, SCUBE3, CCDC152, CETP, PHETA2, CTXN2, LBHD1, PHOX2A, GSG1L, ZNF287, CLDN5, VSTM2A, TIMM17B, OR2A25, LCP1,
SYCP3, SH2D5, CPZ, H2AC4, ATG3, MYBPC1, BST1, PTPN7, TBPL2, NUTM2B, PIM2, HIGD1C, SLC22A16, ERFE, CASQ2, DHRS2, SEC11C, PLVAP, FDXACB1, DHRS9, GHRL, RPAP3, MESP2, PSMB8
